Organism: Homo sapiens
Source: Harmonizome dataset Tahoe Therapeutics Tahoe 100M Perturbation Atlas
Set type: drug perturbation
Association: gene-drug perturbation associations by differential expression of gene following drug perturbation
Measurement: gene expression by RNA-seq

Increased expression (100):
FAM13A, LAMC2, LAMA4, NGLY1, LAMB3, LANCL2, SPAG9, LMO7, ZC3H11A, BZW1, PRRC2C, OGA, TOP1, TMEM165, MKI67, H1-0, TES, GOLGA4, CAMTA1, OSMR, ITGB1, ZFC3H1, ANKRD12, SUCO, GSK3B,
BRWD3, TMF1, PJA2, RAD21, ATP13A3, NAMPT, KDM2A, UBA6, TMEM87A, SON, SENP5, ZNF292, MATR3, HELZ, RICTOR, UBE2D3, NIPBL, RBPJ, UBE4A, CUL3, CAV1, FNBP1L, ANO6, NCKAP1, RAB27B,
PNISR, YTHDC1, RBM25, CYLD, MYL6, ZFR, GNAI3, ARRDC3, RUNX1, BLZF1, PPP1CB, EP300, MARF1, MORF4L2, ELL2, UBE3A, RPS6KA3, GIGYF2, SEPTIN2, RBM26, ADAM17, PUM2, RASA2, ZC3H15, SYAP1,
SEPTIN10, CDC73, MXI1, ITGA2, RB1CC1, SRP54, CHD1, METTL9, TNRC6A, SCYL2, BRWD1, AFF4, BDP1, KMT5B, WDFY2, MT1X, SLTM, SPRED1, ETS1, DYNC2I1, ATP11B, ANXA5, ARFGEF2, RNF145, FHIP1A

Decreased expression (100):
- GAPDH (glyceraldehyde-3-phosphate dehydrogenase)
- EGFR (epidermal growth factor receptor)
- TMSB10 (thymosin beta 10)
- GPRC5A (G protein-coupled receptor class C group 5 member A)
- EFNA5 (ephrin A5)
- PTMA (prothymosin alpha)
- PKM (pyruvate kinase M1/2)
- NDRG1 (N-myc downstream regulated 1)
- LRP1B (LDL receptor related protein 1B)
- CST3 (cystatin C)
- ASPH (aspartate beta-hydroxylase)
- ACTG1 (actin gamma 1)
- PTPRM (protein tyrosine phosphatase receptor type M)
- INTS6 (integrator complex subunit 6)
- MCL1 (MCL1 apoptosis regulator, BCL2 family member)
- RPL35A (ribosomal protein L35a)
- PITPNC1 (phosphatidylinositol transfer protein cytoplasmic 1)
- RNF213 (ring finger protein 213)
- TPT1 (tumor protein, translationally-controlled 1)
- CEACAM6 (CEA cell adhesion molecule 6)
- ERO1A (endoplasmic reticulum oxidoreductase 1 alpha)
- THSD4 (thrombospondin type 1 domain containing 4)
- EGR1 (early growth response 1)
- AGAP1 (ArfGAP with GTPase domain, ankyrin repeat and PH domain 1)
- S100A10 (S100 calcium binding protein A10)
- AKR1C1 (aldo-keto reductase family 1 member C1)
- HLA-B (major histocompatibility complex, class I, B)
- CAPZA2 (capping actin protein of muscle Z-line subunit alpha 2)
- TXNRD1 (thioredoxin reductase 1)
- LPP (LIM domain containing preferred translocation partner in lipoma)
- CEACAM5 (CEA cell adhesion molecule 5)
- RPS25 (ribosomal protein S25)
- B2M (beta-2-microglobulin)
- FNDC3B (fibronectin type III domain containing 3B)
- SLC38A1 (solute carrier family 38 member 1)
- CUX1 (cut like homeobox 1)
- IFI6 (interferon alpha inducible protein 6)
- RPL31 (ribosomal protein L31)
- ZSWIM6 (zinc finger SWIM-type containing 6)
- RPLP1 (ribosomal protein lateral stalk subunit P1)
- TNS3 (tensin 3)
- KRT7 (keratin 7)
- RPS29 (ribosomal protein S29)
- RPS24 (ribosomal protein S24)
- ZMYND8 (zinc finger MYND-type containing 8)
- FUS (FUS DNA/RNA binding protein)
- SP100 (SP100 nuclear body protein)
- HERC4 (HECT and RLD domain containing E3 ubiquitin protein ligase 4)
- SHANK2 (SH3 and multiple ankyrin repeat domains 2)
- DOCK5 (dedicator of cytokinesis 5)
- PLOD2 (procollagen-lysine,2-oxoglutarate 5-dioxygenase 2)
- VOPP1 (VOPP1 WW domain binding protein)
- IGFBP3 (insulin like growth factor binding protein 3)
- PDE4D (phosphodiesterase 4D)
- PDLIM5 (PDZ and LIM domain 5)
- RPL37A (ribosomal protein L37a)
- FBXO11 (F-box protein 11)
- PRKCA (protein kinase C alpha)
- SLC38A2 (solute carrier family 38 member 2)
- PATJ (PATJ crumbs cell polarity complex component)
- SCD (stearoyl-CoA desaturase)
- FTL (ferritin light chain)
- AHNAK (AHNAK nucleoprotein)
- CCND1 (cyclin D1)
- EIF2AK2 (eukaryotic translation initiation factor 2 alpha kinase 2)
- FOXP1 (forkhead box P1)
- MYO1E (myosin IE)
- RPS23 (ribosomal protein S23)
- TMTC2 (transmembrane O-mannosyltransferase targeting cadherins 2)
- PM20D1 (peptidase M20 domain containing 1)
- MCTP1 (multiple C2 and transmembrane domain containing 1)
- PARD3 (par-3 family cell polarity regulator)
- TRIM56 (tripartite motif containing 56)
- BAIAP2L1 (BAR/IMD domain containing adaptor protein 2 like 1)
- CATSPERB (catsper channel auxiliary subunit beta)
- MAML3 (mastermind like transcriptional coactivator 3)
- CSGALNACT1 (chondroitin sulfate N-acetylgalactosaminyltransferase 1)
- TBC1D8 (TBC1 domain family member 8)
- LOC112694756 (uncharaterized LOC112694756)
- RPS27A (ribosomal protein S27a)
- MX1 (MX dynamin like GTPase 1)
- CYP24A1 (cytochrome P450 family 24 subfamily A member 1)
- RPL34 (ribosomal protein L34)
- S100A9 (S100 calcium binding protein A9)
- CTBP2 (C-terminal binding protein 2)
- RAB10 (RAB10, member RAS oncogene family)
- S100P (S100 calcium binding protein P)
- BIRC3 (baculoviral IAP repeat containing 3)
- ABCC3 (ATP binding cassette subfamily C member 3)
- SEMA3C (semaphorin 3C)
- SVIL (supervillin)
- RPL37 (ribosomal protein L37)
- EGLN3 (egl-9 family hypoxia inducible factor 3)
- IER3 (immediate early response 3)
- AGR2 (anterior gradient 2, protein disulphide isomerase family member)
- HSPA5 (heat shock protein family A (Hsp70) member 5)
- ATP1B1 (ATPase Na+/K+ transporting subunit beta 1)
- MAML2 (mastermind like transcriptional coactivator 2)
- CMIP (c-Maf inducing protein)
- PABPC1 (poly(A) binding protein cytoplasmic 1)

Gene set: Acetazolamide_NCI-H1573
Acetazolamide perturbation in NCI-H1573 cell line (Tahoe Therapeutics)
